Gene list: SPINK5
Species: Homo sapiens
Database: Harmonizome dataset LINCS L1000 CMAP CRISPR Knockout Consensus Signatures
Description: serine peptidase inhibitor, Kazal type 5. This gene encodes a multidomain serine protease inhibitor that contains 15 potential inhibitory domains. The inhibitor may play a role in skin and hair morphogenesis and anti-inflammatory and/or antimicrobial protection of mucous epithelia. Mutations may result in Netherton syndrome, a disorder characterized by ichthyosis, defective cornification, and atopy. Multiple transcript variants encoding different isoforms have been found for this gene. [provided by RefSeq, Jul 2008] (NCBI Entrez Gene Database, 11005)
Link: https://ncbi.nlm.nih.gov/gene/11005
Set type: gene perturbation
Association: gene-gene associations by differential expression of gene A following perturbation of gene B
Measurement: gene expression by L1000 assay

Increased expression (249):
GLOD4, IPO13, SLC38A1, GNAS, GADD45A, PEG10, KRT7, CTSD, PEG3, PTK2B, XIC, HTRA1, SNAI2, POLG2, DKK1, RNF167, EFHD1, CHI3L1, KRT14, RGS16, S100A8, CD38, FTH1, IER5, CLEC2B,
CHGB, H1-2, TIMM22, KRT23, AMIGO2, RRAGD, PLA2G4A, MRPS16, ANXA1, TDO2, SGCE, AREG, SCGB1D2, SCGB2A1, NT5E, H2BC5, TPD52, SCGB2A2, HDAC9, BHLHE41, PERP, ZNF395, C21orf91, KLK5, BAMBI,
AOC1, PIK3CA, WASL, TM9SF3, PLK2, RND3, PTGER4, ITGB4, AMDHD2, EVI2A, PDE8B, BIK, DIPK1A, SUPV3L1, HNMT, SCN3A, KRT19, DSP, CLDN7, ENC1, H2AC8, RALA, KLHL24, SCPEP1, CITED2,
PTP4A1, ASS1, VEGFA, TRIB2, IGLL1, KLF5, ALOX5AP, TRAPPC6A, PDGFRA, NRCAM, MPC2, HSPA2, IFI6, SULT1C2, OLFML2A, IFI27, SCG5, CRABP1, IFIT1, DENND1B, VTCN1, POU2AF1, SLC2A5, DEFA4, LGALS4,
DDIT3, LITAF, GABRP, NEU1, CXADR, ARHGEF3, NUAK1, SAT1, CSF1, RNF103, TNNT1, SOX9, THBS2, PRSS21, SMURF2, DCX, KRT81, CTSK, PITX3, POSTN, PDGFC, RRAGC, SERPINB8, PTN, PALLD,
ANXA4, TMEM70, CRYAB, SPINK2, VASP, PTPRO, VNN1, NEAT1, IRF1, PNMA8A, HSD17B2, SWAP70, INAVA, PPCS, OAT, CLGN, MAP1LC3B, BRD2, GGT1, GUCY1A1, CP, GRB7, PARP8, RTN2, MZB1,
CCNG2, S100A9, ADAMDEC1, ATP6V1C1, S100P, GATA6, UXT, DOK5, RGS4, TMPRSS4, MCTP1, FGB, EDN3, WT1, CEBPA, JCHAIN, FDX1, LINC00623, NVL, SYT17, CEBPG, AMOTL2, MXRA5, GSK3B, HEBP2,
H2BC12, TMEM176B, TFRC, MMP9, TNFRSF17, IL1B, DPYD, SHB, MAGOH, KIF1A, SOCS2, BTG1, KRT5, FOLR1, PGF, MRPL18, PTRH2, RAB33A, MMP7, PLPPR1, DNAJB9, MBD2, VAMP2, UCP2, HLA-DQA1,
GPRC5A, KLK11, NUPR1, FNDC3B, HSPH1, GALNT3, MAP7, STC1, KYNU, CD79A, P4HA1, CHIC2, ARL4C, BASP1, MARCHF6, KRT15, PLAAT1, TM4SF20, LGALS3, SST, GJA1, PPA1, JUNB, RRBP1, CEL,
PLAAT4, MRPL35, FAIM, CMAHP, PDLIM1, PRTN3, TNFRSF12A, JMJD6, RARRES1, ZBTB10, TFAM, PDCD6, DGKI, LCN2, SULF1, TDP2, SLC38A6, RGS19, CYBA, DEFB1, MT1F, EPX, DOHH, GALC

Decreased expression (250):
PTK2, RPS4Y1, SIRT3, HBB, EIF1AY, SERPINB9, KDM5D, PGD, CEACAM5, UNC13B, PRDX2, FGFR1, AGTR1, GSTA4, NKTR, IFITM2, DMD, ABCC4, NID1, ARHGEF12, IMPA2, SYBU, SIAH2, AGT, KIF20A,
KIF1B, CHKB, TLE4, PGGHG, FTO, AKR7A2, SFRP1, GAPDH, NQO2, CACNA2D2, CYP2B6, CIT, RUFY2, MYO5C, FSTL1, ADGRA3, SORL1, GPC3, SORBS1, SPINK5, BIN1, ECI2, CARMIL1, DAPK1, HSDL2,
ENO1, KRT1, TBC1D16, ICMT, SPARC, TAL1, QKI, ABCA8, EPHB2, FMO2, PSAT1, MFAP4, L1TD1, SLC19A2, TGFBI, SMARCA1, SACS, CBR3, MARCKSL1, ZNF106, SELL, UBR4, CADM1, WASF2, FGFR3,
DPYSL3, CEP170, CD93, HDAC3, HNRNPA3, HPGD, PXDN, TLCD3A, IFITM1, LY6D, WDFY3, PSIP1, SERPINB6, SFTPA2, EPHX3, SCGB1A1, LTBP1, ALDH1A3, PIP4K2B, HNRNPA1, LRBA, GMPR, KDM1A, MOCOS, ECPAS,
USP7, CCR7, IFITM3, MBD1, CENPE, SCNN1A, RET, ZBTB20, LAMA4, RPL10, TBL1X, ANKS1A, SPRR2B, SORD, KANK2, GNB1, FRY, NOTCH2, NETO2, ZCCHC24, SALL2, LYZ, CD99, CCNF, MAP3K4,
DICER1, TATDN2, NR4A1, PRKDC, SFTPD, PER1, PLS3, AGR2, BICD2, TBC1D4, COL4A5, FBL, JADE2, GNPTAB, MFAP2, JAM3, DAG1, DENND5A, OCRL, TRIM22, NAE1, DDHD2, CST3, CARD8, CLCN3,
DNMT3A, LTA4H, FASN, FBLN1, PRF1, ECHDC2, COL18A1, NTRK2, AXL, AUTS2, DNAJA3, DCLK1, PPP2R1B, TJP2, LANCL1, FAM149A, KRT2, DACH1, RNF11, MUC4, RBPMS, GOLM1, ITPR3, ASF1B, IGFBP6,
NUDT4, PSMC3, ATP2A2, GNAL, TSPYL5, ANP32E, GSTT2, PDZK1IP1, HUWE1, RAMP3, BIRC5, ENO2, FOXF1, EPRS1, RBM38, PTCH1, PIK3C2A, TMT1A, GZMB, KMT2A, EFEMP1, BRD3, GPC4, DIXDC1, NAP1L4,
HAL, FOXM1, LAMC1, WNK1, ZBED1, BST2, ADCY3, TNS1, ABLIM1, IKZF1, TMPRSS11E, ALDH1A2, DCHS1, RCAN1, ZNF516, SERPINB3, ZNF185, INPP5A, CXCL14, POU5F1B, EGR3, ENTPD4, DYNC1H1, SETBP1, UBE2E3,
RERE, B3GNT1, CYFIP1, EIF2AK2, THBD, FHOD1, SELENBP1, PUF60, ALDH2, SLC39A6, GAL, AMMECR1, TCN1, WWC3, PITRM1, MLEC, PRKD3, HMG20A, OLFM1, ANO1, SLC6A8, ARAP3, C1S, ARPP19, VPS13C
